LJP005 HA1E 24H-dovitinib-0.12
Homo sapiens, Enrichr library LINCS L1000 Chem Pert

Set type: genes differentially expressed after treatment with a drug or compound
Resource: https://clue.io/

Up-regulated or higher (42):
- ASNS (asparagine synthetase (glutamine-hydrolyzing))
- ASS1 (argininosuccinate synthase 1)
- ATF3 (activating transcription factor 3)
- CADM1 (cell adhesion molecule 1)
- CCND2 (cyclin D2)
- CD2 (CD2 molecule)
- CD3D (CD3 delta subunit of T-cell receptor complex)
- CD9 (CD9 molecule)
- CDC42BPA (CDC42 binding protein kinase alpha)
- CEMIP (cell migration inducing hyaluronidase 1)
- CHAC1 (ChaC glutathione specific gamma-glutamylcyclotransferase 1)
- CIAO3 (cytosolic iron-sulfur assembly component 3)
- CXADR (CXADR cell adhesion molecule)
- CXCL9 (C-X-C motif chemokine ligand 9)
- DEFB1 (defensin beta 1)
- DENND2D (DENN domain containing 2D)
- FGFR2 (fibroblast growth factor receptor 2)
- FRY (FRY microtubule binding protein)
- FXYD6 (FXYD domain containing ion transport regulator 6)
- H1-0 (H1.0 linker histone)
- HLA-DQA1 (major histocompatibility complex, class II, DQ alpha 1)
- IL1R1 (interleukin 1 receptor type 1)
- IRF9 (interferon regulatory factor 9)
- LAMP3 (lysosome associated membrane protein 3)
- MX1 (MX dynamin like GTPase 1)
- MXRA5 (matrix remodeling associated 5)
- NDRG2 (NDRG family member 2)
- NELL2 (neural EGFL like 2)
- NIBAN1 (niban apoptosis regulator 1)
- PCK2 (phosphoenolpyruvate carboxykinase 2, mitochondrial)
- PEG3 (paternally expressed 3)
- PRKCB (protein kinase C beta)
- PROM1 (prominin 1)
- PSAT1 (phosphoserine aminotransferase 1)
- RASGRP1 (RAS guanyl releasing protein 1)
- RETREG1 (reticulophagy regulator 1)
- S100A8 (S100 calcium binding protein A8)
- SLC1A4 (solute carrier family 1 member 4)
- SLC38A2 (solute carrier family 38 member 2)
- STAT1 (signal transducer and activator of transcription 1)
- VEGFA (vascular endothelial growth factor A)
- XAF1 (XIAP associated factor 1)

Down-regulated or lower (20):
CYP1B1, DICER1, DKK1, FOLR1, GLIPR1, HSPH1, LAMC1, MAGEA3, MAGEA6, MARCKS, ODC1, PHLDA2, PIP, PLAT, PPP3CA, SEPTIN11, SRGN, TFF1, VCAN, YWHAE
